Set: NVP-BHG712_HCT15
Species: Homo sapiens
Database: Harmonizome dataset Tahoe Therapeutics Tahoe 100M Perturbation Atlas
Description: NVP-BHG712 perturbation in HCT15 cell line (Tahoe Therapeutics)
Set type: drug perturbation
Association: gene-drug perturbation associations by differential expression of gene following drug perturbation
Measurement: gene expression by RNA-seq

Increased expression (100):
LOC112694756, PLEC, EIF4H, INTS6, HSPA8, PRRC2A, LRRC23, PPP1R15A, SCARB1, GBE1, ASS1, HOMER1, TGFB1, ABTB2, CEMIP2, RPL3, PIK3R3, KLHL29, AP2M1, PGM3, FLNA, HIVEP2, BHLHE40, RCC1, LASP1,
POU2F2, SEMA4A, TMED2, EXT1, SLC6A6, SLC9A1, MPRIP, TLN1, BAIAP2, EGR1, SEC24D, TUFT1, ARRDC3, IFIT2, RPS26, NR4A3, FOXO3, RUNX1, VEGFA, NXF1, SHB, KLF10, MIDEAS, CLDND1, EFNB2,
RIPK1, IGF2, CEP250, SURF4, TRIM72, DNAJC3, UBE2G2, ZFYVE28, PPARD, PTPRM, PPP1R13B, BACE2, DIP2C, CSRP2, RPL29, FBXO32, SLC39A14, FAM53C, LOXL2, AVIL, FBXO41, PPL, CCNYL1, PRKCA, ZC3HAV1,
HOXA3, SLC45A4, GRB10, SLCO4A1, PPP1R3B, SEC24C, PRX, MAPK8IP3, SPSB1, KCNMA1, BCORL1, TBC1D9B, EDC3, RELT, SGSM3, CCAR2, BIRC3, TSC22D2, MED26, CACHD1, RBM19, ARHGDIA, CLMN, EPPK1, IGFBP3

Decreased expression (100):
GAPDH, PTMA, AHNAK, FAT1, TMSB10, ENO1, HSP90AA1, TPT1, MKI67, TOP2A, HSP90B1, UBC, HSP90AB1, KRT8, NUCKS1, ARL6IP1, PABPC1, SCD, NPM1, RPS27A, DLG1, PCBP2, PKM, TPM4, IMMP2L,
ANKRD12, LDHA, HMGB2, PGK1, NF1, CANX, NFAT5, DSCAM, CALM2, S100A10, ZNF292, RAD21, HSPA5, CENPF, TXNRD1, TUBA1B, RPS8, EIF4A1, RPS6, KPNB1, PATJ, P4HB, DIAPH3, MED13L, ASPH,
EPCAM, POTEF, SMC4, GOLGA4, CTNND1, RPS24, P4HA1, TM9SF3, KRT18, PTGES3, CD2AP, HNRNPA2B1, RAD51B, APBB2, OGA, RPL23, PERP, NPEPPS, XPO1, HSPD1, RBM39, AP3B1, S100A9, ARID4B, KDM4C,
PDIA3, HMGB1, MT2A, EZR, SERINC5, KHDRBS1, MSI2, SETD5, TENM3, PRRC2C, BIRC6, HNRNPU, RBM25, FHIT, CBX3, PHLDA1, NAP1L1, ERC1, ZFAND3, ANLN, GLG1, PRKDC, PTBP3, YWHAE, DNAJC5
